Thiotepa
Homo sapiens, Enrichr library LINCS L1000 Chem Pert Consensus Sigs

Set type: genes differentially expressed after treatment with a drug or compound
Resource: https://maayanlab.cloud/sigcom-lincs/#/Download

Up-regulated or higher (247):
ACOT13, ADAM19, ADAMDEC1, ADAT1, ADH1B, ANXA3, APOA1, APOB, APOBEC3B, APOC3, AREG, ASB13, ATP5MG, ATP5PF, ATP6V1D, BCL2L1, BEX1, BEX3, BEX4, BIRC3, BLNK, BTN3A2, C7, CA2, CAMK2N1,
CAV2, CAVIN2, CBR3, CCND2, CD200, CD44, CD52, CD59, CDC42, CEACAM5, CEACAM6, CETN2, CHMP6, CHRDL1, CIAO3, CIAPIN1, CITED2, CLCA2, CLNS1A, CMPK1, COBL, CORO1C, CPVL, CRK, CRNN,
CRP, CST3, CST6, CSTA, CTSC, CXADR, CXCL10, CXCL13, DDB2, DEFB1, DNAJA3, DNAJC9, DSTN, DUOX1, E2F2, ECHDC3, EDN3, EHD3, EIF2S3, EIF3I, EIF5A, ENTPD1, ERAP2, F12, F2R,
F2RL1, FAS, FGF13, FGFR3, FGG, FHIT, FKBP5, FLRT3, FOXF1, FXYD3, GALNT12, GBP1, GC, GINS1, GJA1, GM2A, GNAS, GPRC5A, GPX1, GSTO1, GTPBP8, HBB, HBD, HHEX, HIGD1A,
HLA-B, HLA-DOB, HLA-F, HMG20B, HMGA1, HOPX, IGFBP5, IKBKE, IL18, IL1RN, IL6ST, ITGA6, ITGAE, ITGB3, JCHAIN, KCNJ16, KLRB1, KMO, KRT10, KRT13, KYNU, LAMB1, LGALS2, LITAF, LMO2,
LRP4, LXN, LY75, LYZ, MAF, MAFB, MAL, MAP3K7CL, MAPK13, MCL1, MEIS1, MFSD12, MPHOSPH8, MREG, MRPL34, MRPS16, MRPS33, MS4A4A, MT1H, MT2A, NCK1, NDUFB1, NDUFB5, NFE2L3, NMRK1,
NMU, NPTX1, NPTXR, NRGN, NRN1, NTS, PAK1, PCLAF, PCNA, PF4, PHACTR4, PHLDA1, PLA2G2D, PLEK2, PLK2, PLN, PNMA8A, POU2AF1, PPBP, PRKAR2B, PSMB8, PSMB9, PSME2, PTCH1, PXMP2,
QPCT, RAB11A, RAB11FIP1, RAB1A, RAB25, RAB38, RAD23B, RARRES1, RARRES2, REG1A, RELN, RGS13, RHCG, RNF128, RPS27L, RRS1, S100A7, S100A8, S100A9, SCAND1, SCD5, SELENOT, SELL, SEMA3F, SERPINA1,
SERPINB1, SERPINB5, SERPINB9, SET, SFRP1, SKAP2, SLC1A1, SLC3A1, SLC4A1, SLC6A14, SOX11, SPATS2, SPINK1, SPINK2, SPRR1A, SPRR1B, SPRR3, SULT1C2, SV2B, SYNGR3, TAP1, TBC1D2, TBC1D9, TBX2, TCEAL9,
TESMIN, TFPI, TFRC, TGM2, THAP11, TIGAR, TIMM8B, TMEM230, TMT1A, TNC, TNFSF10, TRIM14, TRIM22, TSC22D2, TYRP1, UQCR11, VTN, ZBED2, ZMAT3, ZNF185, ZNF721, ZYX

Down-regulated or lower (244):
EFNB2, AKR1C2, AGPAT5, SLC3A2, RCBTB2, DDIT3, STAG2, TPSB2, HSPA9, DPP4, KIF14, CDC42EP3, ASS1, DLC1, GUCY1A1, NR1D2, PPIB, PDIA4, CAMKK2, ARHGEF2, PHGDH, PCDH9, PDE4DIP, XCL1, FKBP9,
CALR, PUF60, KRAS, HNMT, DYNC1LI2, GPM6B, HSPA1A, SLC7A11, SEMA4C, LRIG1, TNFRSF1A, MAD1L1, HLA-DQA1, RUNX1, GRB10, NUCB2, CTSZ, AK1, PFN2, FTH1, ALOX5AP, STC2, DDIT4, SLC12A7, ADCY2,
LRPPRC, CEBPG, USP13, IARS2, CRISPLD2, RNASE1, AKR7A2, SRPX, TNNC2, MYBPC1, TMEM176B, BCAT1, PTN, SNX7, WASL, VEGFA, DHCR24, ADO, CH25H, TGFBR3, NFATC3, HERPUD1, ZEB1, TRIB3, PSAT1,
DCN, CBS, SQSTM1, TTN, HERC5, FNDC3B, NAA15, KDM7A, RNF19B, CORO1A, MFHAS1, NPC1, RHOBTB3, KLF13, HLA-DPB1, MEIS2, WT1, DCLK1, STK26, PPP1R13B, MTUS1, BIN1, AKR1C3, GOLIM4, RCAN1,
NR4A1, AUTS2, CTH, TARP, CIT, PYCR1, ACTC1, COL9A2, PDGFD, TXNDC9, MAGED1, THBS4, ISLR, ATF4, PGGHG, BGN, SLC7A1, VLDLR, ENPP2, AEBP1, MKNK1, ALAS1, LAMP5, MBP, COMP,
POLR2I, PTX3, DPYSL3, NRCAM, RBP1, BHLHE41, PTPN7, RGS16, HSPA13, RNF144A, HMOX1, CCL4, RORA, CHAC1, TGFB3, MB, IL13RA2, COL16A1, RPS4Y1, LTF, CASP10, SLC38A1, IGFBP4, PRUNE2, APOD,
NDRG1, NUPR1, RHOB, NBPF10, EMX2, ACTA1, TLE4, ELN, TMEM176A, PENK, IFRD1, STEAP3, EGR3, TNFAIP6, EPYC, SOX9, ASAP3, SPP1, RYBP, DAAM2, DDR2, SULF1, ANK2, DDAH1, MMP10,
PLPP3, ZNF423, EPHX1, AZGP1, DLK1, PRTN3, TES, CX3CR1, USP7, SHMT2, CANT1, CHD1L, TBCD, SLC1A5, LRRN3, DNAJB14, KDELR1, AKR1C1, TBC1D16, TBL1X, SELENBP1, OXTR, KLHL41, CDC42EP4, SYNJ2,
MYBPC2, TXNRD1, LGALS1, ELOVL5, SYNM, GSTT1, SCUBE2, SLN, G0S2, OLFML2B, ANKRD11, COL1A2, RELB, MAP7, SFRP4, SLC39A14, NFE2L1, POPDC3, INHBA, CLDN3, NSMF, HSPA6, SPEN, LRRC15, TWIST1,
ETNPPL, PDGFRL, DOCK4, MMP13, PAEP, TSPYL5, MYL1, SLC7A5, IFRD2, CKM, ASNS, KLF9, ODC1, MLPH, VCAM1, COL3A1, GOLGA8H, MFAP2, CLEC2B
